Experiment: TUG1 experiment 3
Species: Homo sapiens
Database: LncRNA2Target, expression changes after lncRNA knockdown or overexpression

Genes that go up (2):
SGPL1, SP110

Genes that go down (14):
- ADIPOR1 (adiponectin receptor 1)
- CD46 (CD46 molecule)
- CRYZ (crystallin zeta)
- DNAJC8 (DnaJ heat shock protein family (Hsp40) member C8)
- EOGT (EGF domain specific O-linked N-acetylglucosamine transferase)
- KIAA1191 (KIAA1191)
- NTM (neurotrimin)
- PRDX1 (peroxiredoxin 1)
- SERINC3 (serine incorporator 3)
- SERP1 (stress associated endoplasmic reticulum protein 1)
- TMEM38B (transmembrane protein 38B)
- TUG1 (taurine up-regulated 1)
- VAMP7 (vesicle associated membrane protein 7)
- XPNPEP1 (X-prolyl aminopeptidase 1)
